Organism: Rattus norvegicus
Source: Enrichr library DrugMatrix
Set type: genes differentially expressed in rat or human cells and tissues after a compound
Resource: https://ntp.niehs.nih.gov/drugmatrix/

Up-regulated or higher (299):
Aadat, Acaa1b, Acox1, Acox2, Acsl1, Acta2, Adamtsl4, Adhfe1, Adi1, Adtrp, Auh, Agt, Agxt2, Ahcy, Aif1, Akap8l, Akr1d1, Aldh3a2, Aldh6a1, Amacr, Ang, Apcs, Apoa2, Apoa5, As3mt,
Asgr1, Aspg, Atf3, Atp5f1a, Atp5mf, Avpr1a, Azgp1, Baat, Bag3, Bhlhe40, Bkgd, Bsg, Btg2, C13h1orf115, C1h19orf12, C1qa, C1qb, C1qc, C1s, C2, C3, C4bpa, C4bpb, C5l1, C9,
Carhsp1, Ccdc80, Ccl5, Ccl6, Ccnl1, Cd302, Cd74, Cdc50a, Cdh17, Cept1, Cfi, Chac1, Chchd3, Chpt1, Churc1, Cib2, Clec4f, Clu, Cnpy3, Comt, Cp, Cpeb4, Crot, Crym, Ctla2a,
Cxcl1, Cxcl12, Cyp26b1, Cyp2c22, Cyp2c6, Cyp2e1, Cyp3a18, Dlc1, Dmgdh, Dpyd, Dstn, Dusp3, Echdc1, Echdc2, Eci3, Egr1, Ehhadh, Ei24, Eif5, Emc3, Enpp3, Ethe1, Ets2, Fasn, Fbp1,
Fcna, Fh, Fmo3, Fmo5, Fndc3a, Fos, Ftcd, G0s2, G6pc1, Gadd45a, Gbe1, Gc, Gcgr, Gchfr, Gck, Gk, Glod4, Gls2, Gnmt, Gpnmb, Grhpr, Grn, Gsta3, Hacl1, Hadh,
Hao2, Havcr1, Herpud1, Hnrnpm, Hp, Hprt1, Hsbp1, Hsd17b6, HSD3B, Hspa5, Hspa8, Id2, Ier2, Ifit3, Ifrd1, Il1a, Insig2, Ints13, Ip6k1, Irf1, Irf7, Isca2, Itih4, Jun, Junb,
Khk, Klf6, Kmo, Kynu, Lamp1, Lamp2, Lamtor2, Ldhal1, Lgals3bp, Lipc, LOC100910973, LOC120101643, LOC690768, Lrp1, Lyve1, Macrod1, Man1a1, Map2k5, Mat1a, Mbl1, Mgmt, Mgst1, Mpc1, Mrpl41, Msmo1,
Mst1, Mtarc2, Mtx2, Ndfip1, Ndufa3, Ndufb11, Ndufb7, Ndufb8, Ndufs7, Net1, Nfe2l2, Ninj1, Nit2, Nnt, Nqo1, Nr1h4, Nrep, Nudt4, Oaf, Oas1k, Oasl, Orm1, Otc, Pacc1, Pcbp1,
Pck1, Pdia3, Pdk4, Pfdn5, Plac8, Plg, Plk2, Pnrc1, Pnrc2, Pon2, Ppp1r3c, Prdx1, Proc, Prodh1, Prxl2b, Psenen, Psma2, Psmb10, Psmb9, Psme1, Pxmp2, Rab38, Rb1, Rbm8a, Rbp1,
Rdh7, RGD1309362, RGD1564906, RGD1565889, Rida, Rnaset2, Rnf130, Rnls, Rpl10, Rps20, Rpsa, Sar1b, Sccpdh, Scp2, Sdhd, Selenof, Selenoh, Selenop, Serpina10, Serpina3m, Serpina3n, Serping1, Shfl, Sik1, Skap2,
Slc19a2, Slc25a10, Slc25a25, Slc38a2, Slco2b1, Smim14, Snw1, Srd5a1, Srsf11, Ssx2ip, Stac3, Stard10, Sub1, Suclg1, Sult1a1, SULT1C1, Sult1e1, Tbca, Tbpl1, Tgif1, Tgm2, Tgoln2, Tm4sf4, Tmbim6, Tmem176a,
Tmem205, Tmem9b, Tpt1, Trib1, Trim5, Tsc22d1, Ttc13, Txn1, Txnip, Ube2l6, Ubqln1, Ugp2, Upb1, Uqcrc2, Uqcrh, Usp18, Vdac3, Vegfa, Vtn, Yipf1, Zfp36, Zfp36l1, Zfp36l2, Zfyve21

Down-regulated or lower (301):
A2m Abcb11 Abcc2 Abhd2 Acaa2 Acadm Acsl4 Actl6a Adh1c Akr1a1 Akr7a3 Alad Alas2 Alb Alcam Amfr Anpep Aox1 Apoa1 Apoc1 Apoe Arf4 Asic3 Atp5mc1 Atp5mc2
Atp5mc3 Atp5po Banf1 Bola1 Btf3 C1qbp Ca3 Capn15 Cavin3 Cdh1 Cela1 Chst10 Cideb Cisd1 Cldn3 Cmpk1 Copa Cope Cops4 Cops9 Copz1 Cox5a Cox7b Cpn1 Cpt1a
Csad Cth Cyb5a Cyp1a2 Cyp2a2 Cyp2c11 Cyp2f4 Cyp3a23-3a1 Cyp4f6 Cyp51 Cyp7a1 Dab2ip Dapk1 Dctpp1 Ddc Decr1 Dgat2 Dhrs1 Dio1 Dnajc15 Uox Dnpep Dpys Dus1l Dusp2
Echs1 Eef1b2 Eef2 Eif2s1 Eif4a1 Eif4g2 Emc6 Enpp2 Ephx1 Esd F5 Faap24 Fabp1 Fabp2 Fabp7 Fads1 Fads2 Fam98a Fbxo9 Fgb Fkbp11 Flna Fth1 Gamt Gars1
Gclc Gda Ghdc Glod5 Glul Glyatl2 Gnpnat1 Gsta2 Gstm1 Gstt3 Hmga2 Hmgcs1 Hrg Hsd17b10 Hsd17b2 Hspb3 Hspe1 Htra1 Ibsp Inmt Itih3 Itpa Ivns1abp Jagn1 Katnbl1
Kcna2 Kdelr1 Lage3 Lamtor1 Lcat Ldha Lman1 LOC100125365 LOC302085 LOC679725 Lrpprc Ltbp4 Mbd3 Me1 Mgat3 Minpp1 Mogs Mpst Mrpl17 Mrpl28 Mrps24 Mrps5 Mvd Myadm Myh9
Napa Ndufa5 Ndufb10 Ndufb5 Nedd8 Nlgn2 Nme1 Nploc4 Nsdhl Nsun2 Osgin1 Pabir1 Pah Papss2 Pdia5 Pemt Pfkfb1 Pgam1 Pgap6 Pgls Pgrmc1 Phb2 Phlda3 Pigr Pigu
Pklr Plcg1 Plpp3 Pmvk Pnpla2 Polg2 Polr2i Pon1 Popdc2 Ppa1 Prdx2 Prdx4 Prg2 Prlr Prodh2 Prph Psma4 Psma5 Psma6 Psmb3 Psmb7 Psmc1 Psmc2 Psmc4 Psmd2
Psmg1 Pts Pxmp4 Qprt Rab11a Rab29 Rack1 Rai14 Ran Rarres2 Rbis Rcl1 Rdh11 Reep6 Rexo2 RGD1561181 RGD1563521 RGD1565157 Rnf10 Rpl10a Rpl12 Rpl23 Rpl32 Rpl39 Rps11
Rps15 Rps17 Rps19 Rps3a Rps6 Rps8 Rrp7a S100a4 S100a9 Samm50 Sars1 Sc5d Scarb1 Scn4a Sdhb Sds Sec11a Sephs2 Serf2 Serp1 Serpina11 Serpind1 Sert1 Shmt2 Slc10a1
Slc22a1 Slc22a18 Slc22a7 Slc2a2 Slc37a4 Smad5 Snrnp25 Snx3 Spcs3 Spp2 Sptbn1 Srm Ssr2 Stmn1 Stmp1 Sumo3 Tacr1 Tcp1 Timm13 Timm8a1 Tmed10 Tmed7 Tmed9 Tmem147 Tmem14c
Tmem256 Tmem97 Tnf Tnfsf12 Tram1 Trim28 Tsku Tst Tubb4b Ubl4a Ufsp2 Ugdh Ugt2b15 Urah Urod Uso1 Usp2 Usp5 Vdac2 Vkorc1 Vps51 Wbp1l Wbp2 Wfdc2 Zfp354a
Znrf1

Gene set: Tretinoin-7 mg/kg in Corn Oil-Rat-Liver-5d
